Organism: Homo sapiens
Source: Enrichr library Old CMAP
Set type: genes differentially expressed after treatment with a drug or compound
Resource: http://www.broadinstitute.org/cmap/

Up-regulated or higher (100):
- SEPTIN4
- ABCG4 (ATP binding cassette subfamily G member 4)
- ABLIM3 (actin binding LIM protein family member 3)
- ADAM22 (ADAM metallopeptidase domain 22)
- ALDH1L1 (aldehyde dehydrogenase 1 family member L1)
- AMDHD2 (amidohydrolase domain containing 2)
- ANKRD2 (ankyrin repeat domain 2)
- ARAP1 (ArfGAP with RhoGAP domain, ankyrin repeat and PH domain 1)
- ATP6V0A2 (ATPase H+ transporting V0 subunit a2)
- BMP7 (bone morphogenetic protein 7)
- BTD (biotinidase)
- C11orf16 (chromosome 11 open reading frame 16)
- CBR3 (carbonyl reductase 3)
- CDC14B (cell division cycle 14B)
- CEP41 (centrosomal protein 41)
- CHMP1A (charged multivesicular body protein 1A)
- CHRNB3 (cholinergic receptor nicotinic beta 3 subunit)
- CLEC4M (C-type lectin domain family 4 member M)
- CMKLR2 (chemerin chemokine-like receptor 2)
- CNTNAP2 (contactin associated protein 2)
- COPE (coat protein complex I subunit epsilon)
- CRYM (crystallin mu)
- CSHL1 (chorionic somatomammotropin hormone like 1)
- CYP2B7P (cytochrome P450 family 2 subfamily B member 7, pseudogene)
- DCT (dopachrome tautomerase)
- DDX31 (DEAD-box helicase 31)
- EDIL3 (EGF like and discoidin domains 3)
- EML3 (EMAP like 3)
- FAS (Fas cell surface death receptor)
- FAT4 (FAT atypical cadherin 4)
- FCAR (Fc alpha receptor)
- FGFBP1 (fibroblast growth factor binding protein 1)
- FSD1 (fibronectin type III and SPRY domain containing 1)
- FXYD3 (FXYD domain containing ion transport regulator 3)
- GALK1 (galactokinase 1)
- GAS1 (growth arrest specific 1)
- GFPT2 (glutamine--fructose-6-phosphate transaminase 2)
- GPX2 (glutathione peroxidase 2)
- GRK2 (G protein-coupled receptor kinase 2)
- HCG2P7
- HECW1 (HECT, C2 and WW domain containing E3 ubiquitin protein ligase 1)
- HIC2 (HIC ZBTB transcriptional repressor 2)
- ICAM1 (intercellular adhesion molecule 1)
- IFIT1 (interferon induced protein with tetratricopeptide repeats 1)
- IFNA17 (interferon alpha 17)
- IGHMBP2 (immunoglobulin mu DNA binding protein 2)
- IL1R1 (interleukin 1 receptor type 1)
- INA (internexin neuronal intermediate filament protein alpha)
- KLF5 (KLF transcription factor 5)
- KPLCE (KPRP N-terminal and LCE C-terminal like protein)
- LIG3 (DNA ligase 3)
- LOC100287008
- LZTS3 (leucine zipper tumor suppressor family member 3)
- MAP4 (microtubule associated protein 4)
- MASP2 (MBL associated serine protease 2)
- MGAT3 (beta-1,4-mannosyl-glycoprotein 4-beta-N-acetylglucosaminyltransferase)
- MGC2889 (uncharacterized protein MGC2889)
- MID2 (midline 2)
- MOB3B (MOB kinase activator 3B)
- MUC3A (mucin 3A, cell surface associated)
- MYH14 (myosin heavy chain 14)
- MYL4 (myosin light chain 4)
- MYT1 (myelin transcription factor 1)
- NAGPA (N-acetylglucosamine-1-phosphodiester alpha-N-acetylglucosaminidase)
- NEBL (nebulette)
- NPAS3 (neuronal PAS domain protein 3)
- NR2F2 (nuclear receptor subfamily 2 group F member 2)
- NR4A3 (nuclear receptor subfamily 4 group A member 3)
- OLIG2 (oligodendrocyte transcription factor 2)
- P2RY11 (purinergic receptor P2Y11)
- PGAP3 (post-GPI attachment to proteins phospholipase 3)
- PLCL2 (phospholipase C like 2)
- POU2F2 (POU class 2 homeobox 2)
- PRAMEF11 (PRAME family member 11)
- PRICKLE3 (prickle planar cell polarity protein 3)
- PRKAR1B (protein kinase cAMP-dependent type I regulatory subunit beta)
- RAMP1 (receptor activity modifying protein 1)
- RASGRP2 (RAS guanyl releasing protein 2)
- RASGRP3 (RAS guanyl releasing protein 3)
- RNF17 (ring finger protein 17)
- RORB (RAR related orphan receptor B)
- RPL10 (ribosomal protein L10)
- RRAS2 (RAS related 2)
- RRBP1 (ribosome binding protein 1)
- SAG (S-antigen visual arrestin)
- SH2D3A (SH2 domain containing 3A)
- SIGLEC8 (sialic acid binding Ig like lectin 8)
- SLC10A1 (solute carrier family 10 member 1)
- SLC11A1 (solute carrier family 11 member 1)
- SLC16A5 (solute carrier family 16 member 5)
- SLCO1A2 (solute carrier organic anion transporter family member 1A2)
- STX2 (syntaxin 2)
- THBS1 (thrombospondin 1)
- THTPA (thiamine triphosphatase)
- TNFRSF10C (TNF receptor superfamily member 10c)
- TRAF4 (TNF receptor associated factor 4)
- TUBB4A (tubulin beta 4A class IVa)
- VAC14 (VAC14 component of PIKFYVE complex)
- VIL1 (villin 1)
- ZBTB7A (zinc finger and BTB domain containing 7A)

Down-regulated or lower (100):
ZNF329, CRYL1, SCRN3, PKIG, HCAR3, MRPL2, MAPK3, PANX1, CPTP, TRPV1, TRIM36, TAS2R10, TIMM22, TWSG1, SNRPN, SLC44A1, ZHX2, CDKN1A, BLOC1S1, RTL10, SUSD6, L2HGDH, SLC41A3, CHRNB1, H3C2,
RNF25, ZNF280B, MAN1A1, RPAP1, CLGN, PMFBP1, CSAD, KLF2, PLAG1, KLHL26, PPDPF, CSF3R, B4GALT2, HTR2B, ORAI3, TPM3, NUDT13, RAC3, H2BC15, NDE1, NOCT, BIK, ZNF747, WBP2, SPRYD7,
SLC8B1, ENO2, MAGEH1, RGL2, ABCA7, BYSL, KCNS1, UBL4A, RTL8A, UPP1, HLA-DMA, RHBDF2, MOCOS, BATF, CENPT, CORT, BPHL, MON1B, NUPR1, ZNF324, TMEM183A, NAG18, KLHDC4, LZTR1, PPM1E,
MCRS1, OR7E156P, LY6E, B3GNT1, SRD5A3, SPTLC3, ADM, VCPIP1, LOC100289420, DOLK, ARHGAP11A, BSCL2, PARG, HDAC9, ZBED1, FMO4, PGP, TOLLIP, ZNF197, PECR, YY2, GABRA4, ARB2A, CDCP1, PIEZO1

Gene list: desoxycortone-3099
